Gene list: Epilepsy DOID-1826 rat GSE2880 sample 804
Species: Rattus norvegicus
Database: Enrichr library Disease Perturbations from GEO
Study: GSE2880
Set type: genes differentially expressed in disease samples or models against controls
Resource: http://www.ncbi.nlm.nih.gov/geo/

Up-regulated or higher (203):
Rpl11, Mtmr6, Gpr37, Rpl26, Cycs, Tp53bp2, Rps18, Tstd3, Acbd5, Ppia, Rhoa, Bex2, Cox4i1, Rab1a, Rps3a, Rab5a, Rpl6, Uqcr10, Ermn, Slc38a2, Pgpep1, Ywhae, Fez1, Srp9, Rpl24,
Cisd1, Ndufb4, Acyp2, Ids, Plp1, Tmsb4x, Plcxd3, Klhl7, Snrpn, Hpf1, Rpl27, Eno2, Tma7, Swi5, Vamp1, Gpm6b, Eif4a2, Mtx2, Rpl17, Snap25, Rapgef4, Eef1a1, Cst3, Eml2, LOC100362049,
Rpl29, Taf13, Pfdn2, Ndufb1, Pgk1, Comt, Cnp, Ndfip1, Ubl3, Rpl23a, LOC679885, Rpl32, Ptn, Rps25, Rps15a, Rpl13a, Lrrc58, Pam16, Hspa5, Chchd2, LOC503175, Chmp5, Tuba4a, Fbxo3, Ppp1cb,
Rps21, Tsc22d3, Rtn4, Cacybp, Gatm, Eef1b2, Nbea, Uba3, Vsnl1, Rps4x, Cox7a2, Rpl36al1, Scd, Bnip3, Tubb2a, Ptges3, Rpl38, Rnf14, Pdhb, Selenof, Snrpel1, Plcl1, Ywhag, Prxl2a, Rpl9,
RT1-CE12, Pja1, Rps27a, Rps20, Uqcrh, Rpl31, mt-Cytb, Rpl5, Retsat, Rpl37, Gsta1, mt-Nd3, Ythdf2, Nadk2, Cox6a1, Abhd3, Ubb, Ptp4a1, Map2, Atp5pb, Morf4l1, Ndufc2, Rpl34, LOC100912222, Rpl22l1,
Nap1l5, Elmod1, Hsp90aa1, Mobp, Ndfip2, Ank2, Ciao2a, Tpi1, Rps19, Ap1ar, Sparcl1, Nefm, Hspa4, Ndufa1, Laptm4a, Nucleolin, Atp5pd, Msmo1, Uchl1, Rpl21, Ndufa6, mt-Nd1, Ywhaq, Ndrg2, Rps8,
Sypl1, Stmn1, Vdac3, Ube2v2, Itprid2, Vcl, Serinc1, Hspe1, Scn4b, Cox6c, Dnajb9, Apod, Nek7, Tspyl1, Psmc2, Rps14, Ktn1, Mt2, Rpl7, Micu3, Bend6, Pbx3, Rpl30, Nap1l2, Psmb1,
Tspan3, Selenop, Ndufv2, Ubc, mt-Nd2, LOC257642, Cox7b, Calm2, Rps12, Atp5mg, Eef1a1l2, Psmc5, Gpm6a, Tmsb10, Serpine2, Skp1, Rps16, Serinc3, Sst, Vmp1, Dpysl2, Hspa8, Glrb, Tpt1, Mbp,
Spry2, Resp18, Bcas1

Down-regulated or lower (397):
Aars1, Abca2, Abhd16a, Abi2, Acly, Acsbg1, Acsl6, Actb, Actg1, Actr1a, Adam11, Adgrg1, Agt, Aldoa, Aldoc, Ampd3, Anxa5, Ap2b1, Ap2m1, Apbb1, Aplp1, Apoe, App, Arf1, Arglu1,
Arhgdia, Arhgef4, Aspa, Atf4, Atp1b1, Atp1b2, Atp2b1, Atp5f1c, Atp5f1d, Atp5f1e, Atp5mc2, Atp5mk, Atp5po, Atp6v0c, Atp6v0d1, Atp6v1a, Atp6v1d, Atp6v1e1, Atp9a, Auh, B2m, Bhlhe41, Bin1, Bsg, C1ql1,
Calb1, Calm3, Caly, Camk2b, Capn2, Capns1, Cbx6, Cd164, Cd63, Cd81, Cdc37, Cdh22, Cend1, Cfl1, Chmp2a, Ckb, Ckmt1, Clk1, Clstn1, Cltc, Clu, Cnbp, Cnn3, Cops8, Cox5b,
Cox8a, Cpe, Cplx1, Csnk2b, Csrp1, Ctbp1, Ctnna1, Ctnnd2, Ctsb, Ctsd, Cxxc5, Dbndd2, Dbp, Dctn1, Ddx17, Ddx39b, Dennd5a, Dhcr24, Disp2, Dmtn, Dnm1, Dnpep, Dusp26, Dusp3, Dync1h1,
Dync1li2, Dynlrb1, Ednrb, Eef1a2, Eef2, Eid1, Eif1, Eif1b, Eif3f, Eif4h, Elob, Emc7, Eno1, Enpp2, Enpp4, Epb41l3, Fasn, Fau, Fgf13, Flii, Fnta, Foxj3, Fth1, Fus, G6pd,
Gap43, Gars1, Gcsh, Gde1, Gdi1, Gdi2, Gfap, Glud1, Gna12, Gnas, Gng3, Gpi, Gprasp2, Gpx1, Grina, Gsn, Gsto1, Gstp1, HBA1, Hcfc1r1, Hdac11, Hectd4, Hexb, Hibadh, Hmgb1-ps33,
Hmgn1, Hmgn3, Hnrnpa0, Hnrnpl, Hpcal1, Hprt1, Hras, Hsp90ab1, Htr5b, Ifi27, Igfbp7, Impdh2, Ina, Insig1, Iqsec1, Iscu, Itih3, Itm2b, Itm2c, Kars1, Klk6, Lamp2, Lars1, Ldha, Lingo1,
Litaf, Lmbrd1, Aatk, LOC100360491, LOC100363838, Trnp1, LOC100912446, Ilrun, Micos13, Kiaa1191, LOC363306, Shfl, Kifbp, Rnf130, LOC678880, Rpl37a-ps12, Zfp106, Rps2-ps42, Lrp1, Lrsam1, Lsamp, Lxn, Lynx1, Mag, Maged1,
Magee1, Mal, Map1a, Map1b, Mapk8ip3, Mapt, Marcksl1, Matr3, Mfsd6, Mif, Mink1, Mlf2, Mllt11, Mmd, Mog, mt-Co2, Mtch1, Mycbp2, Myrf, Napa, Ncdn, Ndufa10, Ndufa7, Ndufab1, Ndufb10,
Ndufs7, Nedd8, Nefh, Nell2, Nnat, Nop10, Npc2, Npdc1, Nptx1, Ca2, Ntsr2, Ociad1, Ogdh, Olfm1, P4hb, Papss1, Pcbp1, Pcbp4, Pcdhga1, Pcp4, Pcp4l1, Pcsk1n, Penk, Pfkp, Phgdh,
Pink1, Pip4k2a, Pja2, Plekhh1, Pllp, Podxl2, Pon2, Ppib, Ppp1r14a, Ppp2ca, Ppp2cb, Ppp2r2b, Ppt1, Prdx2, Prdx5, Prelid1, Prkar1b, Prkcsh, Prph, Prune2, Psap, Psat1, Psma7, Ptgds, Puf60,
Rab28, Rab3a, Rab6b, Rap1gap, Rapgef2, Rbm42, Rbm5, C20h6orf136, Bltp2, Fmnl2, Dnaaf9, Meg3, Rhog, Rnasek, Rnf208, Rogdi, Rpl23, Rpl28, Rpl35, Rpl41, Rpl8, Rplp0, Rps10, Rps23, Rps27,
Rps29, Rraga, Rsrp1, Rtca, Rtcb, Rtn1, S100a10, S100a16, Sacm1l, Saraf, Schip1, Scn3a, Sema6d, Septin4, Septin8, Sgk1, Slc12a2, Slc12a5, Slc17a6, Slc20a1, Slc25a1, Slc25a3, Slc25a46, Slc2a1, Slc3a2,
Slc45a1, Slc5a7, Slc6a1, Slc6a8, Slc7a11, Smyd2, Sncb, Sncg, Snhg11, Snrpd2, Sptan1, Srpra, Srrm2, Srsf2, Srsf5, Stmn2, Strn4, Stub1, Stx1b, Stx7, Stxbp3, Suclg1, Sulf2, Sult4a1, Supt5h,
Syngr3, Synj1, Syp, Sytl2, Tacc1, Tagln3, Taldo1, Tbcb, Tbce, Tf, Thtpa, Tmem130, Tmem50b, Tmx2, Tmx4, Tomm20, Tpp1, Tppp, Tppp3, Trh, Trim2, Trim35, Tspyl4, Ttc3, Ttc7b,
Ttr, Ttyh2, Tuba1c, Tubb3, Tubb4a, Twsg1, Txn1, Uba1, Uqcr11, Uqcrq, Usp14, Usp54, Vcp, Vim, Washc2c, Wdr6, Wscd1, Ywhab, Ywhah, Zc3h15, Zdhhc20, Zwint
